# Acute Lung Injury C0242488 mouse GSE1871 sample 152

Organism: Mus musculus
Source: Enrichr library Disease Perturbations from GEO
Set type: genes differentially expressed in disease samples or models against controls
Resource: http://www.ncbi.nlm.nih.gov/geo/

Up-regulated or higher (372):
Csf2, Tgfbi, Capza2, Hspa5, Zfp36, Tubb5, Cd34, Tspo, Chil3, Ppid, Slfn2, Litaf, Col4a1, Iigp1, Eif5, Oas1a, Rpl36al, Rpl36a, Sat1, Irf7, Gbp10, Isg15, Lilrb4a, Cytip, Parp12, Lst1,
Rhob, Ier3, Ccl4, Cd44, Pcna, Fpr1, Tifa, Saa1, E430024C06RIK, Wfdc21, LOC100504949, Birc3, Lpl, Acot9, Fcgr3, Arg2, Hck, Tapbp, Myd88, Ifitm1, Map3k8, Pigr, Arhgdib, Cct5, Gda,
Ptprc, Pomp, Gm7334, Fnip2, Pglyrp1, AW112010, Ifi30, H2-T23, B2m, Lamc2, Slc6a14, Dram1, Pfn1, Ptpn12, Prdx5, Ms4a6c, Ctps1, Hbegf, Cfl1, Fpr2, Selp, Psmb7, Ifi211, Tyrobp, LOC100038947,
Ccl9, Tnfrsf1b, Ccl17, Cd53, Tspan4, Ccl3, Nadk, C2, Psma4, Eno1b, Ctla2a, Gpr84, Tnfrsf12a, Maff, C3, Sh3bgrl3, Riok3, Tlr2, Tgtp1, Oasl2, S100a4, Eif4a1, Gsr, Cxcl14, Rnf213,
D17H6S56E-5, Ly6e, Cd83, Fyb1, Pxdc1, Slc15a3, Tmem176a, Psme2, Shisa5, Ctsz, Gm10709, Tnfaip3, S1pr1, Rpl32, Mpeg1, Ifitm6, Thbs1, Bcl3, Psmd14, Csf2rb2, Susd6, Sgk1, Ly6c1, Cebpd, Nme2,
Mefv, Upp1, Manf, Socs3, Cebpb, Cd74, Actr3, Fbxl5, Efhd2, S100a8, Il1rn, Ms4a4c, Emp3, Ptpn1, 3930401B19Rik, Timm23, Slc3a2, Nme1, Gm13889, Lgals3, Nfkbia, Ifi35, Isg20, Picalm, Abracl,
Itgb2, Noct, Rap1b, Lcn2, Ctsh, Coxfa4l3, Il4i1b, Cp, Chi3l1, Junb, Gadd45g, Psmb10, Pnp, Tinagl1, Gbp2, Cxcl13, Il33, Arpc3, Alox5ap, Arpc1b, P4hb, Ccl2, Rps2, Ifitm3, Cd274,
Serpina3g, Tmed9, Hif1a, Steap4, Cd52, Sema4a, Cd300lf, Clec7a, Tpm4, 1200016E24RIK, Tgm2, Ifit3, S100a9, Nars1, Serpina3n, Cd14, Wfdc17, Pkm, Clec4n, Psma2, Rab32, Slc26a4, AU040972, Calr, Ackr3,
Timp1, Egr1, Sdc4, Icam1, Clic4, A130040M12Rik, Ccl5, Vamp8, Phlda1, Psmd8, Anxa3, Relb, Rnf149, Serpinb9, Saa3, Fabp5, Akap12, Tnfrsf1a, Ly6i, Rpl14-ps1, Psme1, Slc39a8, Ccl6, Lrrc59, Bhlhe40,
Hba-a2, Ncf1, Gnb2, Il6, Il1a, Cxcl1, Nfkb1, Ikbke, Sod2, Col4a2, Malt1, Hmgn2-ps1, Treml4, Lgals1, Srgn, Rps27l, Atp1b3, Plin2, Cxcl10, Osmr, Gapdh, Eif5a, Csf3r, Pla2g7, Ppp1r18,
Gm3579, Pira1, LOC100503055, Rsad2, Akr1c14, Vnn3, Psmb4, Plac8, Igtp, Plaur, Cxcl16, Ifih1, Bst2, Cxcl3, 1200015M12Rik, Bcl2a1d, Ldha, Orm1, Marcks, Fcer1g, Lrg1, Il1b, Mt2, Lcp1, Ehd1,
Slc39a4, Gclc, Ifi205, Il1r2, Hbb-b1, Xbp1, Itih4, Sec61g, H2az1, Lyn, Selplg, Ampd3, Gvin1, Samsn1, Gimap4, Basp1, Ifit1, Ifit2, Wdr1, Gm16374, Ms4a6d, Ch25h, Sqstm1, Xdh, Ctsc,
Rhoa, Clec4e, Ifi47, Ninj1, Cyba, Marcksl1, Cstb, Msrb1, Tnip1, Lyve1, Gabarap, Lgals9, Cxcl5, Cd177, Mt1, Plek, Hcar2, Slpi, Atf4, Fmnl2, Clec4d, Ifrd1, Pcbp1, Fn1, Csf1r,
Nfkbiz, Trim30a, Tnfaip2, Cct6a, Arl6ip5, Ifitm2, Pakap, Muc1, Atp6v0c, Psmb5, Lgals3bp, C1ra, Tmem37, Vasp, Cybb, Ier2, Fcgr2b, Pitpna, Arhgdia, Reg3g, Gm12508, Cxcl2, Coro1a, Serpine1, Slfn4,
Slc11a1, Pnp2, Hspb1, Mmp3, Rhoc, Fxyd5, Pilrb1, Arpc4, Capza1, Acod1, Il2rg, Spcs2, GM3601, Ctss, Rtp4, Ccl20, Lgmn, Serpina3m, Fndc3b, Angptl4, Ppp1ca

Down-regulated or lower (228):
2900001G08Rik Abca8a Abhd14b Actb Actc1 Actg1 Adgrf5 Adh1 Ager Ak7 Alas1 Alcam Aldh1a1 Aldh1a7 Aox1 Aox3 Aplnr Apoe Appl2 Por Arl3 BC094435 Bgn Bpifa1 Cadm1
Cat Cav1 Cav2 Cavin2 Cbr2 Cckar Cd24a Cd81 Cdh1 Cdh11 Cebpa Ces1d Cfap126 Chchd10 Chchd2 Ckb Crip1 Crip2 Cst3 Ctdspl Cxcl15 Cyb5a Cyp2a5 Cyp2f2 Cyp2s1
Cyp4b1 Dbp Dcxr Dpep1 Dpt Dpysl2 Drc12 Dsp Dynlrb2 Eef1a1 Efemp1 Ehd4 Eif4a2 Elovl5 Enpep Epas1 Ephx1 Ero1a Fam174b Fendrr Fhl1 Fkbp9 Fmo1 Fmo2 Fmo3
Gas6 Gm10268 Gm13430 Gm4076 Gm5526 Gm5805 Gm6788 Gng11 Gpr155 Gpx4 Gsn Gstk1 Gstm1 Gstm2 Gsto1 Gstp1 H1f2 Hadh Hc Higd1c Hmcn1 Hnrnpul1 Hopx Hsd11b1 Igfbp2
Igfbp6 Inmt Itga8 Itm2b Kdr Kxd1 Lamp1 Ldhb Limch1 LOC100503721 Lpcat1 Lratd2 Lrrc23 Lypd2 Lyz1 Lyz2 Macf1 Mamdc2 Map1lc3a Mapk3 Mgp Mgst1 Mid1ip1 Morf4l1-ps1 Mxra8
Myh10 Myh14 Myh6 Myl12b Myl4 Myl7 Myl9 Myo18a Neat1 Nppa Nrep Oaz1 Ogn Paip2 Pcolce2 Pde5a Pdgfrb Pebp1 Pgrmc1 Pink1 Plekhb1 Pltp Pon1 Ppia Prss8
Ptgr1 Ptprb Pttg1 Pmp22 Tns1 Ramp2 Reck Rnase4 Rpl13 Rpl17 Rpl17-ps10 Rpl18a Rpl23 Rpl27a Rpl3 Rpl31-ps12 Rpl34 Rpl35a Rpl37a Rpl38 Rpl39 Rpl9 Rplp1 Rplp2 Rps14
Rps16-ps2 Rps21 Rps23 Rps27rt Rps28 Rps29 Rps3a1 Rps6-ps4 Scd2 Scgb1a1 Scgb3a1 Scgb3a2 Scn7a Selenbp1 Selenop Septin4 Sftpa1 Sftpb Sftpc Smim14 Snhg8 Sparcl1 Sptbn1 Srsf5 Stard8
Stmn1 Tacc2 Tagln Tcap Thbd Tmem205 Tmem212 Tmprss2 Tmsb4x Tmt1a Tmt1a2 Tmt1a3 Tnni3 Tnnt2 Tns3 Tppp3 Tpt1 Tsc22d1 Tspan13 Tst Tuba1a Tuba1b Ubb-ps Ugt1a10 Uqcrh
Vegfd Vwf Wfdc2

Study: GSE1871
